CRCGN015_MCF10A.WT.HP_24H:H21
Homo sapiens, Harmonizome dataset Carcinogenome Chemical Perturbation Carcinogenicity Signatures

estradiol 11.59 um perturbation at 24 h in MCF10A.WT.HP (Carcinogenome)

Set type: small molecule perturbation
Association: gene-small molecule perturbation associations by differential expression of gene following small molecule perturbation
Measurement: gene expression by L1000 assay

Increased expression (7):
PPARG, CXCR4, DENND2D, EDEM1, GNAI1, BLMH, CENPE

Decreased expression (11):
- TES (testin LIM domain protein)
- SCYL3 (SCY1 like pseudokinase 3)
- HAT1 (histone acetyltransferase 1)
- KIF20A (kinesin family member 20A)
- VPS28 (VPS28 subunit of ESCRT-I)
- BASP1 (brain abundant membrane attached signal protein 1)
- SLC5A6 (solute carrier family 5 member 6)
- ATP6V0B (ATPase H+ transporting V0 subunit b)
- PRCP (prolylcarboxypeptidase)
- DNAL4 (dynein axonemal light chain 4)
- YME1L1 (YME1 like 1 ATPase)
